# SKP2 (DataSet_03_232)

Organism: Homo sapiens
Source: KnockTF
Method: differential expression after knockdown or knockout of a transcription factor or cofactor; direction is not given

Most changed genes, in the source's order (500):
FGF13, CLIC3, PSENEN, NELL2, TRIM23, SKP2, SGO2, STARD3NL, AGR3, NFKBIZ, TFF3, ID1, RBMXL1, KCNE4, APOD, BAX, ASCL1, REG3G, INSIG2, MUC16, H2AC17, UBE2S, CHIC2, SERTAD3, CENPH,
SNRNP40, BSG, CPLX1, AKR1C3, AP1S1, DUSP4, FOXA1, IFI6, FOXI1, SLC39A7, RBBP5, STT3A, H3C2, KIF18A, MCOLN1, OSR2, EMP3, KLC2, EGR2, HES4, UBE2M, TMEM160, SPA17, NCEH1, MAD2L2,
PPP4C, KLHDC3, PRPS1, VASP, BEX5, TET1, WASHC4, RLN2, DCP1B, PCDHB11, DNAJB14, HAPLN1, DPM2, CXCR4, SCAMP1, RRAGB, CCL5, CLPTM1, CAB39L, H3-3A, UBN1, MTA1, IL20, GABBR2, HINT3,
H4C8, P2RX5, HS3ST3A1, CTSD, SPDYE2, DNAJC17, BANF1, LENG1, SASH1, ASPM, CMPK2, ERC2, CHAC1, MARK2, WASL, ATRX, CLGN, BTN1A1, RAB5B, PRMT7, SUDS3, UHMK1, PRKAR2B, COPE, ATXN7L3B,
IRF2, IFIT1, AKT1S1, H2BC4, CCDC126, ELAPOR1, LRSAM1, FLRT3, WASF1, TOPORS, TPRA1, MED1, KIF22, SNX8, THOC6, CNDP1, PSMC3, L1CAM, ARPC4, DEPDC1, MAZ, KLHL13, G2E3, HPS5, ACSL1,
CKS2, ZNF22-AS1, MARCKS, ACBD5, CHST8, VAV3, TMEM181, H2AC8, DQX1, DNM1, PKIB, LIN7B, SHISA2, CENPE, PLEKHG7, INTS6L, PMAIP1, DLGAP5, PLEC, LRP8, BLNK, DHPS, MMEL1, H1-2, NEK2,
RSBN1, IGF1R, PLA2G15, NR1D2, S100A2, PLD3, MAFF, MRPS10, BST2, CDX2, CPE, ERI3, HOXC4, ENC1, LYPD6B, H3C6, CIMAP2, DCXR, RABAC1, MUC1, CFAP263, LHFPL4, PIN1, MID1IP1, CRADD,
DSN1, CNNM3, PPIB, ADAM2, HPDL, MALAT1, PPIG, NUCB1, FAAH2, ACY1, RSPH6A, PRDX5, SRSF6, AGR2, KBTBD4, TMEM63C, ZSWIM4, UCA1, H4C5, C9orf78, AP4M1, BCL2L12, ZBED2, NFKB1, HBBP1,
ZBTB6, PCNX3, HNRNPL, FSCN3, PLBD1, RASEF, CDC25C, C17orf67, LIF, ALDH6A1, TAF12, RPL39L, TRIM47, SLC25A11, TPD52L2, SCUBE2, ZNF124, AP2S1, PSKH2, STX16, SCAND1, CD70, LAMB1, XPNPEP2, RAI14,
MRPL28, GPX3, BIRC5, BRD2, KRTAP9-8, KLK6, DMAP1, ZNF785, IGF2R, MOCS3, SEMA3C, SET, UQCC3, HOXC6, VGF, RCN1, TSPAN4, MARVELD2, ANLN, PKDCC, CALCR, MBOAT1, LOC100133315, TMEM225, ZNF683,
SECTM1, ISOC2, NDP, AGPAT2, EID2B, FBXW9, PLPP4, HOXA5, SPHK1, ACOT7, ATP13A3, LGALS2, PRSS54, DLX3, ITGA5, DEPDC1B, PODXL2, AP3D1, CNOT8, KDELR1, BBX, IRGM, ST6GALNAC2, CA2, CACNA2D2,
AKR7A2, ELP2, ZNHIT1, SELE, TIFAB, FRAT1, LYSMD1, TMEM176A, FAM169BP, PIP5K1A, SERHL2, YPEL3, TMEM192, LSM2, CDC37L1, TMEM120A, MYO5C, SLC1A1, HPN, VANGL2, RRS1, FAIM, CCDC78, SELENOO, GNB2,
FHOD1, FZD7, GNL3L, HOTAIR, ZFPL1, DDX60, ZNF148, SPINK13, H2AC14, PGM2L1, ZDHHC20, FOXO4, RANGAP1, MAP3K12, SNX16, NME3, TAF1A, KLHL28, CDCA3, FBXO33, CAMLG, ANKRD12, MINPP1, TRAPPC5, TXNDC16,
HOXB4, SLC7A11, PTCD2, CIMIP2A, ID2, SLC7A9, DEFB123, H2BC17, PEX13, POLR2E, TTK, MIR622, PPP3CA-DT, ZFP41, ABR, TMEM150C, POLQ, SMC3, SNPH, MRPL45, NAGK, DNAJC14, PNRC2, ASPSCR1, RPL27A,
BACE2, FHL1, PGBD5, GAS2L3, AOX1, TXNIP, ST3GAL1, FAM76B, ATP1B2, SPANXB1, PARP9, TMEM45A, FBXL19, TGIF2, CD151, KLHDC7B, ATP6V0A1, POLR1G, MVD, LMX1A, FBXO16, CBX4, PLEKHH1, WNT2B, ZNF652,
MED20, FDXR, LAMP1, ZBTB34, BIRC6, GPANK1, RBM14, FICD, PPP1CA, KIR2DL1, CYP11A1, ACCS, CELA1, NAPA, KLHL11, C5orf24, ABCC3, NT5C, CRIP2, NANOS3, CENPB, UBL7, UBE2C, PPP1R10, WDR24,
RHBDD2, TLR5, HCG4, CEP290, FUT1, SULF1, GKAP1, PDE6A, PIAS4, FSCN2, TUBAL3, TRPC2, DONSON, ANTKMT, SLC16A2, EIF4G1, C1D, SLC16A9, FOXA3, PLEKHF2, TLE2, ZBTB43, TMEM187, EEF1A2, BRME1,
OR1D2, NDUFS7, NDST4, KRT24, FSHB, SLC35D1, CNTD1, PTTG1, TRMT6, NBEA, PUS7, DAGLB, STIP1, USE1, SIL1, PCK2, ZBTB41, BHLHE40, PLAC9, WASF3, SLC25A14, GTF2I, MTR, DAPK3, SLC6A7,
WDR83, FAM3D, GLUL, ZNF566, CENPV, FUT8, TAS2R38, CDC37, AAMP, LOC283335, ZNF556, UFSP2, HMX1, ADD3, NME6, ADNP2, KLK11, TMEM151A, PJA2, WDR64, DNAJB6, KPLCE, HERC5, KISS1R, MATCAP2,
MLST8, PHTF2, LDAF1, PARP12, AASDH, CD99L2, STING1, KRT76, EXOSC4, PGK2, TFAM, SNORA21, GHR, DGCR6L, ZNF227, RGL4, PRKX, NEIL3, NUBP2, PMF1, SIGLEC9, CD52, SNAPC1, LIPC, FAM43B
